# 24hr methyltestosterone

Organism: Rattus norvegicus
Source: Enrichr library TG GATES 2020
Set type: genes differentially expressed in rat or human cells and tissues after a compound
Resource: https://toxico.nibiohn.go.jp/english/

Genes (477):
Odf4, Snrnp48, Nfu1, Ipo11, H1f10, Fa2h, Mgst2, Trim25, Ehd1, Timm21, Gls2, Pno1, Sri, Kntc1, Eif2a, Atp6v1h, Mboat1, Pmf1, Dnmt3a, Mcm4, Aldh1a1, Chd1, Mrpl12, Itgb3bp, Psph,
TMEM167, Hnrnpa1, Ephx1, Smc2, Ap1s3, Igfals, Racgap1, Mtap, Cct6a, Cks2, TCPM1, Mgmt, Hpf1, Dtymk, Ubxn2a, Ttc9c, Selenoh, Irs3, Psma2, Psmc5, Ywhah, Tmem144, Rpa3, Psmc2, Rrs1,
Tdp2, Lmna, Ncapd2, Haus7, Lmnb1, Snx14, Usp1, RT1-CE1, Nip7, Tubg1, Wwc1, Lsm2, Msra, Tubb5, Dut, Acyp2, Taf11l1, Nolc1, Ect2, Ciao2a, Commd1, Gemin8, Ubac1, Eif2s3y, Tamm41,
Aurkb, Pgp, Xpo1, Osgep, Ano7, Fancd2, Anp32b, Prps1, Cenpf, Cyp4f4, Mki67, Dnph1, Bfar, Itga2b, Psmd12, Oxsm, LOC501038, Rpa2, Haus4, Gsr, Eri2, Gclm, Caprin1, Kif18b, Chek2,
Bub1b, Fads2, Cdk1, Orm1, Mesd, Dctpp1, Id4, Nup37, Kcna1, Cdkn3, Nap1l1, Nrdc, Zkscan1, Ttk, Zwint, Nudcd2, Ube2s, Atp5if1, Prr12, Tacc3, Sorcs3, Mrps18c, Plek2, Pdcd2l, Ppih,
Kmt5a, Pacsin2, Pip4p2, Ppp2r5e, Ahsa1, Crebzf, Kif23, Rbms3, Prkra, Serpina6, Cacybp, Mad2l1, Cbll1, Kif14, Timm8a1, Kif11, Mlec, Prc1, Ube2d3, Xpo4, Neurl1, Rpl13a, Pnkp, Kcnq4, Paqr9,
Psma1, Tmpo, Mrpl49, Ess2, Polr3g, Ssbp1, Lurap1l, Sgo1, Gpr37l1, Mgme1, Dtwd2, Heatr3, Ankrd13c, Grtp1, Armc1, Thoc7, Aldh1b1, Zcrb1, Btbd9, Bmf, Chac2, Prpf38a, Saxo6, Pcif1, Cpsf6,
Cdca2, Topbp1, Thoc1, Pcyox1, C2cd5, Trmt10b, Gck, Gstp3, Tomm70, Stil, Mbnl1, Lgalsl, Nusap1, Akr7a3, Mcm6, Mcm7, Riok2, Kif22, Kifc1, Rad51b, Cebpz, Ube2c, C2h4orf46, Krit1, Ska3,
Vangl1, Wee1, Cdca3, Nudt5, LOC100909491, Smim8, Sf3b1, Creld2, Dcun1d5, Mtrf1l, E2f8, Asb3, Reep6, Stk17b, Tnfaip8l1, Zfp148, Odf2l, Smarcc1, Lifr, Arpp19, Bub1, Nop58, Ccdc59, Fkbp3, Mms22l,
Nsmce3, Gsta3, Xbp1, Ccng1, Glcci1, C20h6orf136, Cct5, Arl6, C1galt1, Emc1, Tubb6, Hspb8, Pcbp4, Cfl2, Ccnb2, Hmmr, Pafah1b2, Ccna2, Hccs, Cenpw, Cttnbp2nl, Immp1l, Urad, Ska1, Ndc1,
Lrif1, Cstpp1, Fxr1, Nup133, Klhl2, Cyp3a23-3a1, Tbc1d31, Tmem33, Ttc32, Akip1, Mdc1, Psmc6, Timm9, Parpbp, Hltf, Slco1a4, Bbs5, Tardbp, Slbp, GM9833, Fmr1, Lepr, Recql5, Uhrf1, Tyms,
Dab1, Fastkd5, Med21, Prkci, Pnn, Nt5dc2, Wtap, Cdc20, LOC100912041, Mrpl47, Srp54a, Nuf2, Tubgcp3, Hes1, Cfap36, Fbxo30, Prodh1, Chordc1, Med13, Arhgap11a, Larp4b, Krt18, Slirp, Hdip1, Ephx2,
Esr1, Rad21, Igdcc4, Blm, Knstrn, Smchd1, Rbp7, Hikeshi, Heatr4, Kgd4, Cdc27, Cdadc1, Cyp2d4, Srd5a1, Aqp8, Pabpc4, Rtn4, Atg10, Tomm20, Mtx2, Pfas, GM4961, Ptprf, Ezh2, Usp14,
Cenpq, Arl6ip1, Supt20h, Iqgap3, Psmb7, Poc1a, Dlgap5, Sae1, Lin54, Ddx52, Pfkfb2, Cobll1, Gclc, Snrpa1, Cdkn1b, H3c1, Snrpd1, Prim1, Txlng, Psmd1, Wdr89, Rfc4, Kif20b, Tcerg1, Mnd1,
Gins1, Nup153, Tefm, Cct2, Srsf2, Ppp1r37, Aspm, Jpt1, Mtrf1, Trim37, Ppid, Cnot11, Ube2v2, Mtmr6, Zeb2, Magohb, Stip1, Cenpi, Pttg1, Glod4, Cct7, Birc5, Crygd, Acyp1, Cenpn,
Dbr1, Foxm1, Lsm8, Pdcl3, Cryl1, Mrpl39, Slc13a4, Map3k20, Trim59, Hspa14, Cmss1, Cdca8, Ccnb1, Fabp2, Ldaf1, Mis18a, Abcb1a, Depdc1, Tubb4b, Rimbp2, Vrk1, Cct8, Aurka, Psmd3, Zswim7,
Rcn2, E2f5, Pgam5, Hace1, H2az1, WDR20RT, Rbl1, Ccdc34, Ddx39a, Rad51ap1, Rrm1, Ikzf5, Ufd1, Mios, Shcbp1, RT1-S3, Hsp90ab1, S100g, Phf6, Tk1, Tusc3, Adss1, Melk, Med7, Snrpf,
Arsk, Rfc2, Esrrg, Zdhhc2, Slc6a6, Ptprs, Tnxb, Yars2, Snx7, SMS-PS, Pold2, MEMO1P1, Gin1, Thyn1, Zpr1, Caap1, Cdca5l1, Nt5dc1, Sfpq, Zwilch, Ugt2b1, Fam216a, Rmc1, Psip1, Fubp1,
Gas2l3, Cnih4, Psmd14, Cnot7, Exosc8, Hnrnpa2b1, Spink1, Nasp, Smc4, Angel2, Cds1, Kif18a, Dimt1, H2ax, Dtnb, Nif3l1, Mcm3, Fkbp8, G2e3, Fads3, Ifi44, Eif1a, Mrpl18, Fundc1, Rad17,
C18h18orf54, Pnrc2
